Organism: Homo sapiens
Source: Enrichr library RNAseq Automatic GEO Signatures Human
Set type: genes differentially expressed between conditions of a GEO RNA-seq study

Up-regulated or higher (250):
ABHD12, ABHD16A, ABTB1, AC010970.2, ACAA1, ACOT8, ACSF2, ADIPOR1, ADSS1, AK1, ALDH4A1, ARHGEF37, ARL4D, ATP6V0E2, AZGP1, AZGP1P1, AZIN2, BAIAP2, BBLN, BCAM, BSCL2, BSDC1, C11orf52, CACFD1, CAPN13,
CAPN9, CAPS, CCDC78, CCDC87, CCNP, CDIPT, CERK, CERS4, CGREF1, CHID1, CIRBP, CLEC11A, CLU, COQ10A, CRELD1, CRTAP, CRY2, CSKMT, CSTB, CTC-575D19.1, CTSF, CYB561A3, CYP2T1P, DCXR, DEDD2,
DEGS2, DGAT1, DMTN, DNAJB2, DNAJC4, DNAL4, DPP7, DSCR8, EEF1D, EEF1G, EEF2, EFCC1, EIF1, EMC10, EPHB3, EPHX2, ERGIC3, FAAH, FAM222A, FAM43A, FAM89B, FNDC4, FRAT1, FTH1, FTH1P15,
GABARAP, GALT, GGT7, GNG7, GNMT, GNPTG, GPR137B, GPR143, GSTK1, H2AC11, H2AC25, H2AC6, H2AC8, H2BC21, H2BC5, H2BC6, H4C14, H4C15, HAGH, HDAC5, HEMK1, HERPUD1, HYI, IGFBP2, IL11RA,
IMPDH2, ING4, INPP5K, IP6K2, KHDRBS3, KIAA1191, KLC4, KLF2, KLK10, KLK11, KLK12, KLK13, KLRG2, KRT15, LFNG, LMBR1L, LRTOMT, LYRM9, MAFA, MAGEH1, MAN2B1, MAPK8IP1, MARCHF2, MARCHF3, MB,
MCCC2, METRN, MICAL1, MIGA2, MKNK2, MMP24OS, MPND, MTARC2, MXD4, MYCL, NBEAL1, NDFIP1, NDST2, NDUFA3, NECAB3, NENF, NOP53, NOXA1, NPDC1, NPNT, NQO1, NSMF, NUDT18, NUTM2B, OCEL1,
OSCP1, PAG1, PCBD1, PCSK1N, PEA15, PEX16, PEX6, PINK1, PITHD1, PMM1, PNRC1, POMGNT1, PPIL6, PPM1J, PPOX, PRX, PSEN2, PSKH1, PTTG1IP, QARS, RAB4B, RALGDS, RBKS, REPS2, RETREG2,
RGL2, RHOC, RNF41, RPL10, RPL13, RPL13A, RPL18, RPL28, RPLP1, RPS28, SELENOM, SEMA4F, SERGEF, SERTAD1, SFT2D3, SH3BGRL, SHC2, SHISA4, SLC25A4, SLC25A6, SLC41A3, SMIM29, SMYD3, SOWAHB, SPATA20,
SPIRE2, SPSB3, SSR4P1, ST6GALNAC4, ST6GALNAC6, STUM, STX5, SUMF2, SURF1, SYTL1, TACR2, TAF10, TCTA, TESK2, TG, TIGD3, TM7SF2, TMED4, TMEM101, TMEM120A, TMEM150A, TMEM179B, TMEM205, TMEM219, TMEM238,
TPPP, TPRA1, TPST2, TRNP1, TSPAN1, TSPAN3, TSPAN31, UBXN1, VIPR1, VPS28, VRK3, WBP1, WDR45, WDR83OS, WNT9A, YPEL1, ZC3H10, ZFTRAF1, ZFYVE27, ZG16B, ZNF18, ZNF517, ZNF775, ZNF784, ZSWIM3

Down-regulated or lower (250):
PRC1, PIGW, CHRAC1, NBPF8, NOL10, STIL, RAI14, AOX1, GSE1, RACGAP1, ARHGAP11A, NUS1P2, PPM1K, ARHGAP21, XPOT, MYB, AC243687.1, TCF7L2, DHX33, RAD23B, IPO8, DNAJC7, ANLN, TTF2, NUP205,
TMEM64, SKA1, TOPBP1, DHX32, NCAPG, DDX21, CDC42EP1, SNRPA1, PUS7, TACC1, ESRP1, KNTC1, TP53BP2, PRR11, DHX15, WDR43, UIMC1, ELOVL6, RRM1, SLC7A6, DHX57, IRS1, NSUN2, NOL4L, AURKA,
CDK12, AMZ1, KIF23, NEK3, INVS, RNF214, SPRY4, CPSF3, KIF11, NR5A2, SERTAD4, CCNA2, FUBP1, CYP51A1, CCND1, SLC35B4, CENPI, NSD2, AMOTL1, IPPK, BUB1B, FREM2, CD109, KIF4A, ZYG11A,
ZBTB2, RBMXL1, TSR1, GPD1L, CDV3, FANCI, ARHGAP19, AREG, RALGPS2, AK4, PRDM6, SRSF1, TOP2A, SENP1, HNRNPD, CDCA7, SEH1L, GPSM2, RBM28, FJX1, CIT, RAB36, ECD, TARDBP, SH2D4A,
MLKL, GRHL2, GPR39, NSD1, GOLGA1, DNMT3B, ZMYND8, SRSF7, CASZ1, MAMLD1, NUP107, TMPRSS3, STARD4, NCAPG2, RBM12, NBPF9, ABLIM1, MAGI3, TCERG1, KCNK6, EXOSC9, SLC35F2, RFC3, BLMH, BUB1,
POP1, NAA15, SAGE1, DNMT3A, DKK1, KNSTRN, DLC1, COA7, RAD18, ERCC6L, DDX46, SPAG5, SLC4A10, ABCG2, AC240274.1, OSBPL6, KALRN, KNL1, KDM2B, GNL2, TBKBP1, CDC7, R3HDM1, TGIF2, SCRN1,
MAP3K4, CUL4A, BLM, LBR, CENPF, TP53BP1, CCDC68, NT5C2, PTP4A1, CYP19A1, SIRAL2, KIF15, GAS2L3, TEX10, S1PR5, SNX24, NUSAP1, IRX3, ECT2, NPEPPS, EZH2, SLC27A6, CPAP, NEMP1, MUC5B,
DNAJC2, BCL11B, E2F8, DDIAS, GMPS, ZBTB8A, LRFN1, ADAMTS19, CKAP2L, IGF2BP1, NR2F2, CCNB2, SINHCAF, NECAB1, GTPBP4, KIF14, KMT5A, PEG10, LYPD6B, KANK1, LMNB1, TPM4, ZC3H7A, ONECUT1, TMEM97,
ARHGAP10, TOB1, PALS2, TET2, BASP1, TTC27, DNMBP, MELK, NUP155, TPX2, GALNT6, NBPF1, P2RY2, SLC37A3, WEE1, FNBP4, ELF4, SFMBT1, MYEOV, CIP2A, DCAF16, ARHGAP11B, KPNB1, PDZD2, LAMB1,
ZBTB21, PARP2, PSTPIP2, NUP153, MSL1, TFRC, PLCH1, ZNF750, LHX4, MKI67, CEP55, GPATCH4, MEX3A, BMS1, RGS16, DLGAP5, LUC7L2, NDC80, GAB2, TBC1D30, IL4R, AC013461.1, CTDSPL, C14orf132, MCM8

Gene set: Ridaforolimus Mk-8669 Dalotuzumab Mk-0646 GSE79492 2
Study: GSE79492
